Gene list: Esmolol (hydrochloride)_CFPAC-1
Species: Homo sapiens
Database: Harmonizome dataset Tahoe Therapeutics Tahoe 100M Perturbation Atlas
Description: Esmolol (hydrochloride) perturbation in CFPAC-1 cell line (Tahoe Therapeutics)
Set type: drug perturbation
Association: gene-drug perturbation associations by differential expression of gene following drug perturbation
Measurement: gene expression by RNA-seq

Increased expression (100):
GAPDH, SYNE2, CD55, FTH1, TGM2, LAMA4, ITGA2, P4HB, EGR1, APLP2, MCL1, MYO1E, IFI27, DST, B2M, IGFBP3, PITPNC1, FNDC3B, ENO1, MAML2, TANC2, POTEF, KRT19, SAMD4A, MACF1,
LMO7, JUP, AKAP13, RNF213, RCOR1, BRD2, MT2A, HLA-A, RAD51B, ITGA3, INPP4B, BCL2L1, LRRFIP1, NHS, ALCAM, ITGA6, ABL2, BNIP3, IGF2BP2, ACTN1, MEF2A, BACE2, HSP90B1, RAB7A, DCBLD2,
PICALM, SGMS2, H1-0, SVIL, LOC102724023, AGRN, HSPG2, OSMR, SLC2A1, CLDN4, ZFP36L1, SPAG9, ZSWIM6, VMP1, ARHGAP26, AREG, SERPINA1, TXNIP, NFAT5, RASAL2, BICC1, SEMA3C, MAP1B, EZR, SEPTIN9,
DUSP5, DIAPH1, C3, BLZF1, PFKFB3, PTPN12, STC1, ATXN1, MX1, NCOR2, JMJD1C, PLS3, NPAS2, KTN1, VEGFA, KMT2C, LAMA5, FTL, SRRM2, PARD3, MYADM, PRSS8, SLC38A2, TJP1, MUC4

Decreased expression (100):
ERO1A, PTMA, HSPA5, TMSB4X, TMSB10, NAMPT, ITGB1, HIF1A, TPT1, RPS24, HNRNPU, ATP1B1, KDM3A, IER3, SLC5A3, MATR3, EIF1, OGA, RPL35A, RPLP1, NPM1, HNRNPA2B1, CALM2, RBM39, RPL4,
FUT8, SLC25A36, MMP7, RPL34, COXFA4L3, ARL6IP1, EPCAM, RPLP0, SCD, KLF6, FAM162A, RPS21, PJA2, CANX, DENND4A, HNRNPH1, HLA-C, RPS27A, SEMA4B, PGK1, TXNRD1, PPP1R15B, GARS1, RPL23, HSPD1,
ANKRD10, TMEM123, ZNF217, MARCHF6, PTP4A2, HLA-E, DDX3X, RPL5, BTAF1, DDX5, MCTP1, ARF1, AHNAK, PEG10, IRAK3, KRT8, DDX52, IRF2BP2, EIF4A2, RSRC2, HSP90AB1, KPNB1, NAP1L1, USP3, RPL31,
HPCAL1, TFPI2, VPS37B, SNAPC1, RPS8, DHRS3, PPP2CA, EREG, CCT8, ACSL4, TFRC, TKT, UBE2D3, PSMC6, TNPO1, TM9SF3, FXR1, RPL11, HMGB2, PLEKHB2, TPM1, SEC11A, HNRNPD, CDC73, RAD21
